CRCGN015_MCF10A_48H:A05
Homo sapiens, Harmonizome dataset Carcinogenome Chemical Perturbation Carcinogenicity Signatures

DMSO perturbation at 48 h in MCF10A (Carcinogenome)

Set type: small molecule perturbation
Association: gene-small molecule perturbation associations by differential expression of gene following small molecule perturbation
Measurement: gene expression by L1000 assay

Increased expression (5):
- PACSIN3 (protein kinase C and casein kinase substrate in neurons 3)
- MSRA (methionine sulfoxide reductase A)
- CEP57 (centrosomal protein 57)
- ANO10 (anoctamin 10)
- MOK (MOK protein kinase)

Decreased expression (3):
- BAG3 (BAG cochaperone 3)
- LDHB (lactate dehydrogenase B)
- ALDH7A1 (aldehyde dehydrogenase 7 family member A1)
